Set: ATCAY
Species: Homo sapiens
Database: Harmonizome dataset CM4AI KOLF21J CRISPRi Gene Perturbation Atlas
Description: ataxia, cerebellar, Cayman type. This gene encodes a neuron-restricted protein that contains a CRAL-TRIO motif common to proteins that bind small lipophilic molecules. Mutations in this gene are associated with cerebellar ataxia, Cayman type. [provided by RefSeq, Jul 2008] (NCBI Entrez Gene Database, 85300)
Set type: gene perturbation
Association: gene-gene perturbation associations by differential expression of gene A following perturbation of gene B
Measurement: gene expression by RNA-seq

Increased expression (242):
TAS2R13, CFAP47, ANXA8, TRPA1, CPB2, PLCD4, IDI2, SFRP5, AZIN2, SLC51B, APOL6, GFAP, GPR179, XCL1, TNFSF13, TCF24, HOPX, OR8D4, MTMR11, PLET1, DPRX, DPF3, ART1, VIT, GABRD,
PRELP, PGAM2, ADRB2, CILP, SSTR1, TYRP1, RIMBP2, OSGIN1, FETUB, KRT27, GJB3, CASP4, CCL5, GPR21, RASSF6, BMP3, GALR3, TMC3, SPX, HMX1, DYNAP, FAM9B, SLC10A4, OR6J1, KRTAP5-5,
RPL3L, EMCN, TCAF2, TRPV3, SPACA5, C1orf141, C1orf146, KIAA2012, KCNE2, TTLL8, HBM, LBX2, SLC37A2, FOLH1, HCRTR1, LRTM3, TFF2, OR52K2, ASB4, BDKRB1, WNT16, DOK7, PRDM7, FAM107A, PXDC1,
ABCB11, SLC2A2, PNLIPRP3, AVPR1B, DRC5, CIMIP7, THSD8, NHERF4, SPAAR, IHO1, TMEM225B, AJM1, CPHXL2, YIPF7, ZAR1L, STARD6, CYP3A4, AGT, IRF5, FOXD1, TAS2R5, FGF21, CARD18, FGD2, IGFL3,
KLRK1, SIM2, IL6, TLR9, ABHD15, VCX3A, C7orf57, TACR2, CACNG2, CFAP45, SLC9A4, RNF113B, MIA, GZMM, TMEM176B, KLK6, OR56A4, NMBR, DEFB135, RBBP8NL, CTAGE1, MOBP, LCN1, IL21R, RGS11,
SLN, OR1B1, IGIP, ZNF679, STAB1, PCDHGB1, PCDHGB2, RPA4, A3GALT2, PRM1, ADAM7, PLA1A, COL6A5, B4GALNT1, CATIP, DEFA5, GSTA3, C20orf144, ITGB2, P2RX6, PPP1R14C, ITGAM, APOC2, CA5A, PCDHGA4,
NUPR1, LMOD2, KISS1, NR5A1, AGR3, DNAJC22, CCDC177, GCNT3, DNAH8, RP1, KIF12, MZB1, NLRP6, LOXL4, MAGEC3, GHRH, DBH, FXYD2, EBI3, TPH1, SOST, SIDT1, FGF4, ZC3HAV1L, RIIAD1,
GOLGA8K, ERVV-2, SERPINB7, C9orf50, STARD5, GJB6, LAMB4, GJC2, SRD5A2, SDSL, SLCO1C1, FGF10, CCNO, SLC34A1, CD37, TARBP2, NR2C1, KDM1B, TSEN2, INCENP, ADCY9, GNL2, NUCB2, ERN1, B3GALT1,
FAR1, DAAM1, GPR135, RNF2, MYBBP1A, LY6G6D, UBXN8, AP3B2, DTX3, RNASET2, CD160, GPRC5A, ATP5MC2, PSMD7, IGSF5, GPS2, HDAC6, ACSL3, ZNF593, ARL3, OXNAD1, ANKMY1, KIF18A, TANK, BLACAT1,
RASSF8, MRPS9, SPINDOC, TMEM115, TBC1D8, RAB30, CPSF6, TIMM8B, ELMOD1, SPTB, NPB, RBM24, SLC35E2B, SHOX, PARP15, TNC, H2BC18

Decreased expression (115):
FNDC5, AGA-DT, EXD1, SCUBE3, C2CD4D, C3orf49, BCL2L2, CD8B, DNAI2, RPA2, ATP13A4, CCR6, PIK3R1, PADI3, PPP1R3D, MROH6, TUB, NPIPA7, AKR1C1, C5orf47, PAX5, ANPEP, RP1L1, GCH1, SELENOV,
TRIM3, CMKLR2, MESP1, ERFE, SPATA16, ST6GALNAC1, C20orf204, ZFP92, SLC22A1, VN1R1, CD52, PRAM1, CAGE1, C19orf73, POLD1, ST13, MAGEL2, RYR3, SLC60A2, TESMIN, BDP1, NEFM, LIPT2-AS1, PILRA, ARID3A,
NT5C2, SUSD1, BRIP1, CHRDL1, ZC3H12A, ARMC5, MYH2, MAML1, TRIM54, MAP2, PHF20L1, IER3, RING1, ATCAY, PRKAA2, PVALEF, ACSS1, HOGA1, RAMP1, UACA, GPN3, STK40, DISP2, CATSPERQ, HRK,
SDHAF3, ZNF234, ITPR3, ARMCX1, PPP2R2B, RTL4, GALNT13, FUNDC2, MCOLN1, ZNF44, LIMS2, MEDAG, EEA1, PAK1IP1, GDF15, ARHGAP28, ZNF507, FKBP5, CLASP1, FN3KRP, CDC42EP3, PIGF, GNAO1, TUBGCP3, PMPCA,
H2AC21, SAMD10, EFTUD2, PAICS, IRS1, ZNF276, KAT7, SLC35F1, MESP2, MRAP2, RP2, PPCDC, DCLK2, SLC41A1, KCNAB3
